Set: Berbamine (dihydrochloride)_SW48
Species: Homo sapiens
Database: Harmonizome dataset Tahoe Therapeutics Tahoe 100M Perturbation Atlas
Description: Berbamine (dihydrochloride) perturbation in SW48 cell line (Tahoe Therapeutics)
Set type: drug perturbation
Association: gene-drug perturbation associations by differential expression of gene following drug perturbation
Measurement: gene expression by RNA-seq

Increased expression (100):
- EGFR (epidermal growth factor receptor)
- ITPRID2 (ITPR interacting domain containing 2)
- ANXA1 (annexin A1)
- PPFIBP1 (PPFIB scaffold protein 1)
- SERPINB1 (serpin family B member 1)
- CD36 (CD36 molecule (CD36 blood group))
- PABPC1 (poly(A) binding protein cytoplasmic 1)
- PPP2R2A (protein phosphatase 2 regulatory subunit Balpha)
- HSPA8 (heat shock protein family A (Hsp70) member 8)
- RUNX2 (RUNX family transcription factor 2)
- LAMC2 (laminin subunit gamma 2)
- LMO7 (LIM domain 7)
- PHLDA1 (pleckstrin homology like domain family A member 1)
- TXNRD1 (thioredoxin reductase 1)
- GOLGA4 (golgin A4)
- FAT1 (FAT atypical cadherin 1)
- SLC2A1 (solute carrier family 2 member 1)
- PDLIM5 (PDZ and LIM domain 5)
- BIRC3 (baculoviral IAP repeat containing 3)
- SERINC5 (serine incorporator 5)
- EEF1A1 (eukaryotic translation elongation factor 1 alpha 1)
- PTBP2 (polypyrimidine tract binding protein 2)
- MGAT5 (alpha-1,6-mannosylglycoprotein 6-beta-N-acetylglucosaminyltransferase)
- FOXO1 (forkhead box O1)
- HSPA9 (heat shock protein family A (Hsp70) member 9)
- NCEH1 (neutral cholesterol ester hydrolase 1)
- SLTM (SAFB like transcription modulator)
- RNF145 (ring finger protein 145)
- TAF1D (TATA-box binding protein associated factor, RNA polymerase I subunit D)
- CLTC (clathrin heavy chain)
- WDR43 (WD repeat domain 43)
- LDHA (lactate dehydrogenase A)
- RAPGEF2 (Rap guanine nucleotide exchange factor 2)
- HSP90AA1 (heat shock protein 90 alpha family class A member 1)
- KDM6A (lysine demethylase 6A)
- SLC7A11 (solute carrier family 7 member 11)
- COG5 (component of oligomeric golgi complex 5)
- MATR3 (matrin 3)
- NEK7 (NIMA related kinase 7)
- WAC (WW domain containing adaptor with coiled-coil)
- MED13L (mediator complex subunit 13L)
- CSNK1A1 (casein kinase 1 alpha 1)
- LOC112694756 (uncharaterized LOC112694756)
- KITLG (KIT ligand)
- HM13 (histocompatibility minor 13)
- USP6NL (USP6 N-terminal like)
- SFPQ (splicing factor proline and glutamine rich)
- USP34 (ubiquitin specific peptidase 34)
- RBM25 (RNA binding motif protein 25)
- GPBP1 (GC-rich promoter binding protein 1)
- TJP1 (tight junction protein 1)
- ESRP1 (epithelial splicing regulatory protein 1)
- PRRC2C (proline rich coiled-coil 2C)
- TGFBR2 (transforming growth factor beta receptor 2)
- TRA2A (transformer 2 alpha homolog)
- REV3L (REV3 like, DNA directed polymerase zeta catalytic subunit)
- FYN (FYN proto-oncogene, Src family tyrosine kinase)
- ARHGAP32 (Rho GTPase activating protein 32)
- KLF5 (KLF transcription factor 5)
- TOP1 (DNA topoisomerase I)
- OGT (O-linked N-acetylglucosamine (GlcNAc) transferase)
- DUSP4 (dual specificity phosphatase 4)
- ATP11B (ATPase phospholipid transporting 11B (putative))
- SEC31A (SEC31 homolog A, COPII component)
- PCBP2 (poly(rC) binding protein 2)
- MED13 (mediator complex subunit 13)
- EIF4H (eukaryotic translation initiation factor 4H)
- GCLC (glutamate-cysteine ligase catalytic subunit)
- HSPD1 (heat shock protein family D (Hsp60) member 1)
- TEAD1 (TEA domain transcription factor 1)
- RPL11 (ribosomal protein L11)
- HSP90AB1 (heat shock protein 90 alpha family class B member 1)
- UBE2E1 (ubiquitin conjugating enzyme E2 E1)
- NFAT5 (nuclear factor of activated T cells 5)
- NF1 (neurofibromin 1)
- RSRC2 (arginine and serine rich coiled-coil 2)
- SF3B1 (splicing factor 3b subunit 1)
- WDFY3 (WD repeat and FYVE domain containing 3)
- ATP11A (ATPase phospholipid transporting 11A)
- FHL2 (four and a half LIM domains 2)
- IPO7 (importin 7)
- EIF4G2 (eukaryotic translation initiation factor 4 gamma 2)
- CHD1 (chromodomain helicase DNA binding protein 1)
- SREK1 (splicing regulatory glutamic acid and lysine rich protein 1)
- GNL3 (G protein nucleolar 3)
- NFIA (nuclear factor I A)
- YTHDC1 (YTH N6-methyladenosine RNA binding protein C1)
- TMOD3 (tropomodulin 3)
- PKM (pyruvate kinase M1/2)
- HUWE1 (HECT, UBA and WWE domain containing E3 ubiquitin protein ligase 1)
- KMT2C (lysine methyltransferase 2C)
- ITGA6 (integrin subunit alpha 6)
- RPL21 (ribosomal protein L21)
- DIAPH1 (diaphanous related formin 1)
- RFX7 (regulatory factor X7)
- NCOR1 (nuclear receptor corepressor 1)
- GPAT3 (glycerol-3-phosphate acyltransferase 3)
- CTNND1 (catenin delta 1)
- EREG (epiregulin)
- SRSF11 (serine and arginine rich splicing factor 11)

Decreased expression (100):
- PTMA (prothymosin alpha)
- HMGA2 (high mobility group AT-hook 2)
- HSPA5 (heat shock protein family A (Hsp70) member 5)
- IER3 (immediate early response 3)
- SCD (stearoyl-CoA desaturase)
- TMSB10 (thymosin beta 10)
- FERMT1 (FERM domain containing kindlin 1)
- TPT1 (tumor protein, translationally-controlled 1)
- ACTG1 (actin gamma 1)
- LAMA4 (laminin subunit alpha 4)
- RAD51B (RAD51 paralog B)
- RPS6 (ribosomal protein S6)
- AHNAK (AHNAK nucleoprotein)
- HSP90B1 (heat shock protein 90 beta family member 1)
- EGR1 (early growth response 1)
- NR4A2 (nuclear receptor subfamily 4 group A member 2)
- IMMP2L (inner mitochondrial membrane peptidase subunit 2)
- GAPDH (glyceraldehyde-3-phosphate dehydrogenase)
- CD55 (CD55 molecule (Cromer blood group))
- SYNE2 (spectrin repeat containing nuclear envelope protein 2)
- RPL35A (ribosomal protein L35a)
- MKI67 (marker of proliferation Ki-67)
- RPLP1 (ribosomal protein lateral stalk subunit P1)
- LOC102724023 (glutamine amidotransferase class 1 domain containing 3B)
- EHBP1 (EH domain binding protein 1)
- EZR (ezrin)
- FHIT (fragile histidine triad diadenosine triphosphatase)
- RPS19 (ribosomal protein S19)
- CUX1 (cut like homeobox 1)
- RPS29 (ribosomal protein S29)
- S100A6 (S100 calcium binding protein A6)
- RPL4 (ribosomal protein L4)
- BMP4 (bone morphogenetic protein 4)
- RPL19 (ribosomal protein L19)
- NTSR1 (neurotensin receptor 1)
- TUBB (tubulin beta class I)
- GPC5 (glypican 5)
- RPS24 (ribosomal protein S24)
- NPM1 (nucleophosmin 1)
- NR4A1 (nuclear receptor subfamily 4 group A member 1)
- DDX17 (DEAD-box helicase 17)
- RPL36A (ribosomal protein L36a)
- ITGB4 (integrin subunit beta 4)
- FRAS1 (Fraser extracellular matrix complex subunit 1)
- CCDC200 (coiled-coil domain containing 200)
- AKAP12 (A-kinase anchoring protein 12)
- SDC4 (syndecan 4)
- RPS27A (ribosomal protein S27a)
- ANK3 (ankyrin 3)
- RPLP2 (ribosomal protein lateral stalk subunit P2)
- RRM2 (ribonucleotide reductase regulatory subunit M2)
- RPL31 (ribosomal protein L31)
- TENM3 (teneurin transmembrane protein 3)
- SGPP2 (sphingosine-1-phosphate phosphatase 2)
- GNB1 (G protein subunit beta 1)
- EEF1G (eukaryotic translation elongation factor 1 gamma)
- CD9 (CD9 molecule)
- HNRNPA2B1 (heterogeneous nuclear ribonucleoprotein A2/B1)
- S100A9 (S100 calcium binding protein A9)
- WWOX (WW domain containing oxidoreductase)
- RPL23 (ribosomal protein L23)
- HIP1 (huntingtin interacting protein 1)
- PLEC (plectin)
- FOXP1 (forkhead box P1)
- RPS5 (ribosomal protein S5)
- RABGAP1L (RAB GTPase activating protein 1 like)
- SLCO1B3-SLCO1B7 (SLCO1B3-SLCO1B7 readthrough)
- IQCJ-SCHIP1 (IQCJ-SCHIP1 readthrough)
- SUPT3H (SPT3 homolog, SAGA and STAGA complex component)
- RPS25 (ribosomal protein S25)
- RCOR1 (REST corepressor 1)
- RABGEF1 (RAB guanine nucleotide exchange factor 1)
- RPL12 (ribosomal protein L12)
- CMIP (c-Maf inducing protein)
- RPS8 (ribosomal protein S8)
- SEMA3B (semaphorin 3B)
- TUT4 (terminal uridylyl transferase 4)
- TMEM123 (transmembrane protein 123)
- RPS27 (ribosomal protein S27)
- RPS21 (ribosomal protein S21)
- SCLT1 (sodium channel and clathrin linker 1)
- SLC16A3 (solute carrier family 16 member 3)
- RPL32 (ribosomal protein L32)
- PARD3B (par-3 family cell polarity regulator beta)
- RPL15 (ribosomal protein L15)
- FOS (Fos proto-oncogene, AP-1 transcription factor subunit)
- HNRNPU (heterogeneous nuclear ribonucleoprotein U)
- CRK (CRK proto-oncogene, adaptor protein)
- STAT1 (signal transducer and activator of transcription 1)
- ABR (ABR activator of RhoGEF and GTPase)
- MTAP (methylthioadenosine phosphorylase)
- DEK (DEK proto-oncogene)
- CDPF1 (cysteine rich DPF motif domain containing 1)
- FRMD8 (FERM domain containing 8)
- ARID1B (AT-rich interaction domain 1B)
- FTL (ferritin light chain)
- TNRC6B (trinucleotide repeat containing adaptor 6B)
- RPS13 (ribosomal protein S13)
- EXOC4 (exocyst complex component 4)
- NCAPD2 (non-SMC condensin I complex subunit D2)
